GSE135030 8 V 2 FLUDARABINE HUMAN
Homo sapiens, Enrichr library RummaGEO DrugPerturbations 2025

Study: GSE135030
Set type: genes differentially expressed after treatment with a drug or compound
Resource: https://rummageo.com/

Up-regulated or higher (1561):
HLA-DRB4, TIGAR, NBEA, ZBTB20, PTPRJ, ALDH3A2, ACSS3, PCGF2, NOL4, RNF19B, KCNK5, ZNF501, NEBL, IER5, PSMD6, MPRIP, TP73, CD44, SLITRK4, ZNF432, EPS8, MYBBP1A, DLGAP4, S100A11, ZNF37A,
TMCC3, RBMS3, CTSH, MOCS1, SLC35D2, LOC102724428, PLD2, PLSCR3, SLC25A45, DNAJC13, TJP2, PLCB1, PHF11, BAHD1, NAA60, CCND1, NFKB1, RPS12, ALDH9A1, USP54, TBC1D1, SGPL1, TBC1D30, BTBD9, SH3KBP1,
PLPP3, BCL2A1, CAVIN2, PTP4A3, MAGEC2, FHL2, VPS13B, FKBP9, SCGB1D1, SLC2A6, BACC1, MKNK2, NFKBIZ, ADD1, FASN, TTC14, TP53, NUTM2A, ANXA4, FBXL4, LIN7A, MUC15, ZNF90, SORT1, MAT2A,
KCTD1, CCDC152, MLLT3, ZNF780A, IGFBP4, SARM1, DDR2, SMARCC2, PNKD, CD276, SH3BP2, SMAD5, CCR7, PFN1, AEN, MBD6, IGSF3, RGPD8, ZNF93, TEX19, ARHGEF25, ZNF322, ATF7IP, FCRLA, WTAP,
TRIM22, SOX13, HECTD3, CAMSAP3, KL, NLRP5, MAGEC1, TFDP2, ADRA2A, MAGEA1, MAP3K5, KLHL9, GCNT3, SLFN5, ANO5, USP34, PAFAH1B1, ASB2, PCYT1A, CBX5, KDM2B, IRF4, GSN, SYT17, ADAM19,
TMEM140, ITPR2, BEX3, TRIM41, PAPOLG, IKZF3, TPRG1L, XPO6, DCAF8L1, NEDD9, ANKRD50, HCLS1, FNIP2, SLC25A37, SCO2, ZNF134, COL9A2, KIF3A, ZNF682, GXYLT1, TCF7, PPP2R1B, FNDC3B, UBA1, KCTD15,
ZXDA, CYB5R2, PNPLA4, FURIN, KCNMB1, NHSL3, B4GALT6, PBX3, EHD1, SLAMF1, GLIS3, API5, GRAMD1B, STXBP5, COLEC10, ARHGAP24, PIEZO2, ADAM8, BCL2L1, MARCKS, RNF146, SULF2, ZNRF1, ARHGAP9, AP2M1,
PLEKHG3, ECHDC1, GABRA3, PLEKHG6, BORCS5, ZNF518B, MEAF6, TSLIG3B, SHROOM3, LGALS14, PHF23, BRD10, RHOQ, PFDN5, PPM1A, TLR7, ZNF503, SALL2, VPS53, LMBR1L, BACE1, ZNF681, KDM6B, LRRC1, SELENOT,
S100A14, ATF6, EHD3, PARP8, BEX4, SSTR2, CTDNEP1, PARL, ETV3L, COX11, JPH4, RPS27L, DDX6, PLCL1, TLN2, YWHAE, GALNT15, TBK1, SAMD9, SIPA1L1, DOCK10, SRI, CD164, CNPPD1, UNC119,
CST3, HDAC11, ACOX1, DBR1, MYO1E, NUP88, RPL22L1, DCAF8, TXNDC11, TENT5A, SOCS4, BCR, POLR2A, CCNI2, HOXC4, PCGF3, PRKCB, MTA2, KLC3, SOX18, MREG, RASA2, BHLHE22, LRRTM4, CELSR3,
MYH9, NIBAN1, TARS3, AIM2, RAB7A, STING1, CD2BP2, P2RY8, SSX2, FBXW7, SYNJ2, ITSN2, SRFBP1, PRKAG1, SV2A, EPHX2, CASC3, SSX1, PRRT3, POU2F2, SRSF8, ZBTB44, LZTR1, CDYL2, CASK,
MAGEA9B, FUT4, BIRC2, ZNF689, DGKI, ITGB5, MARCO, MDGA1, PIGR, RNF43, RAB5B, SRC, CASTOR2, ABCA3, MECP2, ZNF208, MARCHF9, MFSD1, DNAJB6, ATP1B1, GINM1, SNTB1, PTPRS, VRK2, PEX5L,
PBXIP1, MEI4, HOGA1, PDK3, DDHD1, CYTH1, PCDHGA5, FBRS, ASMTL, H1-10, DHX36, MT2A, SPEF2, PDE1B, RNASE12, NRXN2, GPRASP2, PLEKHO1, CDH11, IFIH1, WASHC2A, JAK2, MAPKBP1, CD226, TESPA1,
SOCS6, NCF2, INPP1, RASSF4, HMCES, PREPL, ALCAM, UTS2R, PCDHB5, MYG1, SYK, CD84, ACADS, CSAG2, ITGB8, ZNF175, FGF13, TNIP2, USP15, ZNF148, PCDHA4, USP4, NDRG2, KCNC4, ACADM,
CNDP2, CSNK1A1, EIF5AL1, STAT6, SIN3B, SMARCD1, ZNF880, IRAK1BP1, NR6A1, STAT2, TASOR, ZFX, INTS6, PACS1, POLR1A, SLC25A46, SP100, SLC2A13, LARP4, EXPH5, TBPL1, GNS, CPEB3, NUS1, ZNF254,
GADD45A, YPEL5, PCDHB16, MYH10, DBN1, ASIC5, MAML2, AMIGO1, GBP1, KCNN4, ABTB1, SIK2, ZNF629, CSNK1D, SLCO2B1, HS6ST3, APOL1, CHST7, MACO1, ROBO2, ZNF234, ACADSB, ARMC8, XPC, ADIRF,
RAB13, ZNF785, TTYH2, CTDSP2, RUNX3, ARFGEF1, WDR81, CHD3, RCSD1, SMG6, S100A4, EBI3, MMAA, ZDHHC15, MAGED1, NFKBIA, SPRYD4, EPB41L2, ZC3H12A, MTA3, CNBP, SKIL, INKA2, HNF1B, NCKAP5L,
CBX6, ZNF688, SH2B2, HAPLN3, XRN1, COPZ1, TCEAL9, GAGE2A, GLB1, ANXA7, POU2AF1, SOCS1, RAI14, IER3, DYRK1B, DCBLD1, KDM4C, CREBRF, RAB21, CKAP4, MAT2B, DCHS2, RGS14, CHDH, HOMER3,
EIF4G2, TRAPPC1, SPIN3, ZNF160, IDH1, CD200R1, ITGB1, PIK3CB, CD86, SVIP, SPIB, TTC7B, TRIM71, DCAF8L2, CYS1, PREX1, TBL1X, IL27, SOX4, POU3F1, MAGEA2, REV3L, CIPC, ZNF43, APH1B,
MAPKAPK2, GSK3B, TUSC3, FAM169A, PKN1, WDR11, RBMXL1, B4GALNT1, MGLL, CAMTA2, ZNF808, ASCC3, GDF11, CTC1, PHLPP2, SEPHS2, MAP9, BMAL2, ZNF267, APBB1IP, TRIM8, SNN, TMCC1, IRF5, SSX2B,
MANEA, P2RY10, HOOK1, PARP9, DDX5, CREBBP, IL3RA, FAM89B, VTI1B, GOLM2, RBBP9, TLN1, ANTXR2, IGF2R, LZTS1, GOLGB1, CLN3, FOXO4, RRAS2, IFIT5, ELOA, ULK2, MID1IP1, ATF7, TEKT4,
TNFSF13, MFN1, PHLDA3, ZIM3, MARVELD1, ARHGEF17, PAX9, NUB1, SLCO5A1, TGOLN2, DNAJB5, BCL9, RFTN1, SNX19, HIF1AN, PITPNA, SPATS2, ARHGAP26, STAT5A, MED4, MBTPS1, ARHGEF9, DCPS, ZNF224, KLF9,
KICS2, PCSK7, GRIA3, DLG1, GPX7, DUSP10, ZNF350, ICAM1, AQP9, ZNF214, TMEM9B, BRSK1, CASP1, RANBP6, LGALS3BP, POF1B, CHODL, RASSF3, EPG5, CACNB4, HLA-F, MALRD1, IL1R1, TRAF3, CHPF2,
SMAD3, INPP5K, CRIM1, CSTF2T, RASGRP2, MAP3K4, ZNF490, ZNF253, PIM2, MINDY1, PDCD1LG2, SECISBP2L, CYLD, HLA-DMA, LGALS9, ZEB2, CLEC2D, ORMDL3, CLIC2, FRMPD2, UBD, MORC4, USP9X, ZBED1, RMP64,
MTMR4, CBX7, ARHGAP42, FAM9C, PPP4R3C, STAT5B, RRAGB, MAU2, COL5A1, KCNK1, FLNA, ETV3, CACNB3, FYB2, MAP4K1, CLVS1, ACAP1, CELF2, RABEP2, ZNF480, MTCL2, DENND3, CRYZ, ATP2C1, ZNF286A,
SLC11A2, SOS1, GUCY1B1, ZNF711, FER, HELB, CD82, LRP10, IRF2BPL, EIF3C, FGR, LRCH3, GIPC1, ANKRD33B, NCALD, KIF1C, PPHLN1, RPL26, FAM78B, DYNLL1, CLCN7, RIMBP2, ST3GAL2, CMTR1, BAZ1A,
CCSER2, RAB36, CIMAP1B, DDO, CASP4, DENND4C, RRAGA, ZNF385A, ZFP36L1, PLXNB1, MAP3K12, PTK7, PMEPA1, RYK, MDM2, CSNK1G3, UTS2, CDC40, ATG2A, HOXB7, DMRT2, DNAJA1, CD33, BAZ2A, STX1B,
ITGA1, BCAS3, RNF19A, MBNL3, MYO9B, SEMA4B, HLF, ARTN, EOMES, PFN2, ITGB7, HNRNPLL, EPHB1, HDGFL3, ZNF24, CTNNA1, PLXNA1, CRYBG1, PRLR, PTPN1, C1D, ZNF600, ZFC3H1, MICAL1, MCL1,
TRIM38, NKD2, MMP16, NTRK2, USP22, TENM3, MLIP, LUZP4, ZNF124, CREBL2, PARP14, MX1, IFIT1, TSPAN12, FAABTP, ZNF211, DNM1, PSMB1, ABRACL, CD79A, BST2, FSCN1, GRID1, TNFAIP2, HID1,
VMA21, LLGL1, AEBP2, PADI2, ANKRD52, NR1D2, MINK1, UBE2G1, GPR137B, ACTA2, ZNF354A, PWWP3B, ADAM23, STK10, INPP4B, EPS15, KPNA3, PDGFRB, RABEP1, FRMD6, MRTFA, BIRC3, TMEM138, SNX11, PCNX3,
GBP6, SLC24A1, STK4, ATMIN, SOX5, TSPYL1, LRRK2, TMEM119, TRAF1, ZNF614, ARMCX2, CYRIA, SPINT1, LY75-CD302, PGF, SIDT2, HACD4, TRIM44, ZNF506, LEPROT, ZNF710, IRX5, CCDC57, LGR4, SGMS1,
DHX58, FYCO1, SLC12A3, CNRIP1, JADE2, SMARCA2, DUSP22, TRIM6-TRIM34, PCTP, EFR3A, LSP1, MARCHF8, UBE2W, ZNF615, ADGRL1, SLFN13, MYO3B, WAPL, TDO2, BTG2, UVRAG, SIPA1L3, STXBP4, ALDH2, MYO6,
CALCOCO1, VPS35L, UBXN1, CARMIL1, TAF7, SEMA6B, ZFP62, ENG, ZNF260, ABR, CHRNB1, PPIL4, CDC42SE1, QPRT, IDS, ZNF611, NRBP1, AFTPH, RNF38, NDEL1, SINHCAF, DNAJC14, CPNE8, FANCL, ANXA6,
ZFHX3, SEMA3F, CCL3, ZNF486, GATM, DSE, MAB21L3, LRCH2, TRAFD1, EPHA4, SH3BGRL, ATP6V0E1, TIMMDC1, LRRC4C, VAMP8, ACADVL, CHST12, RAB11FIP5, PRKCA, ZSWIM8, CLDN16, PTK2B, LAMP1, KCNN1, GTF3C1,
CALCRL, LMNA, AHNAK, ZNF219, ADAM22, SENP5, SNX33, MED28, CSRNP2, IRF6, TNFRSF8, TNFAIP3, NCOA1, C6orf120, MERTK, GTPBP4, CD99L2, BCL3, ZNF275, TMEM178B, WDR35, INPP4A, VAMP5, IL4I1, ROBO1,
SMIM30, MON2, ZNF594, ZMYND11, MAP1B, FMNL3, ZBTB4, KIF26A, DMD, RIPOR2, HLA-DMB, CSRNP1, CSAG3, KDM5B, GPSM1, ZNF761, N4BP2L2, ALDH1L1, TNIK, EHD4, DUSP16, SAMD12, ITGAL, LARP6, PAQR7,
MOB3B, CCND2, CES3, CPEB4, NR1H2, STAT3, RB1, GLDC, GSTP1, EIF4G1, LARGE1, DUSP5, DIP2B, PRPF8, AFDN, ACTN1, TBX15, DAPK1, ANK1, SGSM2, ASPH, ZMAT3, ZNF100, IL27RA, CACNA1D,
STAT1, PRDM1, NCKAP1L, NAP1L2, RBFOX1, JUP, SCIMP, TET1, TGIF2LX, COMMD3-BMI1, CCL3L1, KCNIP2, DDX47, SPIRE1, KLHL20, CHL1, NATD1, SEMA4G, SLC61A1, ZFAND4, SEMA6D, KMT5B, ARHGAP45, PAX5, AREL1,
RASSF6, OTOGL, DCUN1D1, NAPSA, SLC29A3, RTL6, CLN5, DACT1, KLF13, ZNF532, ATP5MC2, PDLIM5, LATS1, CARD8, PEA15, ARHGEF28, FUNDC1, CLEC16A, KRABD5, CSAG1, OXTR, C1RL, OGFRL1, IQSEC1, HFE,
SNPH, GLIS2, AAK1, RAB10, MTURN, ARRB1, MARCOL, CCT3, CD59, PTPN14, GGT7, PM20D1, TRIO, RNPEPL1, SASH3, CD274, RRM2B, HAPSTR1, ZFYVE1, CPLANE1, KRTAP17-1, TOM1L2, MXD4, VANGL2, TCF25,
TAB3, CBX2, ZNF35, FAM120B, CTSO, CACNA1E, BEND4, ELK4, PRKG1, ZNF717, AIFM2, MGST3, MAF1, KIFAP3, CCL22, FAT1, NFATC3, TIPARP, CTTN, ADAMTS17, CYB561A3, TRANK1, ELAVL2, IL2RA, WWP1,
CDK19, RALGAPB, PRKAA1, FRK, DRAM1, PRR13, SPAG7, ANO3, TCEA3, CD38, MAP2K4, ADGRA3, R3HDM2, LDLRAD4, TMEM102, CD40, STK33, PTMS, SERPINB10, BEX2, RAP2B, FBXO32, ARAP1, TCF7L2, PPP1R13B,
KLF7, MIA3, H2BC4, GPSM3, TNIP3, TSC22D2, NBDY, WARS1, SH3GLB1, MBD4, BCL2, SEC14L2, MED12, PRL, CDKL5, VPS8, ZBTB38, CNN3, ARHGAP23, DDX23, LRP3, MAB21L1, UTS2B, ZNF83, DDR1,
CNKSR3, LHFPL2, EEF1A2, MYO5A, EVC, USP46, ZFP30, NPLOC4, CFLAR, TMEM164, PITPNC1, AP2B1, YAF2, H3C7, PCDH20, UBE2E3, ISCU, SNAP23, EFCAB14, ARHGAP6, CNOT12, TTC19, FSD1L, COL22A1, MBOAT2,
DDX3X, KCNK9, PLSCR1, NOL4L, MPZ, ARPP19, ZNF638, CFH, TXLNB, PCDHB6, TLE4, DGLUCY, FIG4, NRG2, LTBP3, RASGRP1, ADGRE1, NUDT16, LRRC41, DPH1, OS9, KCNQ5, STEAP2, PIP4K2C, NEXMIF,
DEPP1, C1orf54, PLS3, TFEB, ADCY6, ATP11C, ZNF765, NFKB2, ZNF697, TMEM106B, UBE2Z, ZNF737, MACC1, HSPH1, RASSF2, FBN1, NCOR1, NEDD4L, FBXL19, SGCB, PCMTD1, SULF1, ATP2A3, MX2, REPIN1,
CLUH, CNTN5, GORAB, ABHD2, MAGEA3, TIE1, S1PR1, CALCOCO2, RIC1, NCAPG, TRPV2, AHR, ZNF525, MAGEB6, ARF3, GSPT2, ZNF845, GPHN, FSTL5, BIN1, PPM1H, TSPAN11, ZNF84, SEPTIN6, JRK,
IL21R, DAAM1, FRMD4A, LMO3, UBA7, PSMB6, ARID1B, ITPR1, CNBD1, STAC3, CYBB, DOP1A, HAAO, MPP3, SLC12A7, GOPC, DUSP2, VASH2, STK32B, FLRT3, NGRN, BCL9L, TSPAN33, CHIC1, MFGE8,
DCAF6, MAPKAP1, GPR153, ST3GAL6, RAB9A, ITGA5, ZBTB24, ARMCX5-GPRASP2, NDUFAF4, IRAK4, ILDR1, SLC1A1, FLII, CTSS, SYT12, NCKAP5, RNF6, CTNND1, GPR132, RAB22A, PLAAT3, MRPL36, CDV3, SMIM3, DUSP4,
PASD1, LYN, EIF2AK3, GATA3, TRIP10, BMF, PEX5, SNX18, MVP, PHF1, LAPTM5, NBR1, EEF2K, PRKCSH, FOXO3, ZNF112, MOB1A, MAGEA12, OR2V1, ELAC2, RAB29, PIKFYVE, FCER2, RFX5, PHC1,
PCDHGB4, HERC6, RBM19, CCDC50, EIF1AX, EZR, TASL, MACROD2, DPYSL2, TFPI, IRGQ, ACAP2, OCRL, EVC2, KDM5C, PLA1A, USP43, SYNPO, SYNE1, CILK1, KCNN3, MOGAT3, SSH1, TIMP1, RNASEH2A,
KCNH8, PRDM11, LTBP4, ATP2B4, PUS7L, NACC2, CYBRD1, CDPF1, FOXP2, YPEL3, NT5DC1, ATG13, PIK3CA, ZNF626, ZER1, KRT18, TYW3, HNF4G, KLF8, SMIM14, KCND2, RFFL, GRK3, DENND4A, NUMB,
PYGB, BBOX1, UQCRC2, PCBP2, WWTR1, ANGEL2, NAV2, CTAG2, TFG, PLEKHG5, TNFRSF13C, CHD4, SAP30L, SEMA7A, CALM2, SPRYD3, ZNF32, LDB2, FBXW4, OAS3, ABCA5, FMO3, PLXNB2, ZNF766, ZNF816,
FOCAD, DTX3L, POGLUT1, AK3, GBP5, ZC3H12D, PIK3R4, TAC4, SEMA4C, LRRC49, HIVEP1, KYNU, PI15, PPFIBP2, S100A6, CXXC4, LY6D, ACCSL, IPCEF1, ZNF613, EMC10, MAGEA6, SON, CT45A10, PABPC4,
TM7SF3, CERK, ZNF318, POU2F3, CRLF2, ARMC5, SLITRK5, TTLL7, LY6E, ZNF33B, ABTB2, EDNRB, SDC1, FBN2, ZNFX1, ARSD, SAXO6, MYRF, MCM9, USP47, EGFL6, ASH1L, SRCAP, TULP4, CERS6,
MCC, ZNF331, RASGRP3, CXXC5, ZNF585A, A4GALT, CYFIP1, SPIC, PIAS2, SCYL2, SASH1, ZNF736, UNC13D, PIK3R3, ZYG11A, UBR5, C8orf88, SPRED2, GBP4, SERINC2, FATE1, DYNLT3, FAM171B, NECAP2, ZNF649,
ARHGEF2, SCD5, GTF2I, FNDC3A, CD200, CFAP47, ANO10, H2BC3, TSPYL4, SLC25A21, UFL1, MELTF, SEPTIN1, ZNF268, GFM1, DAAM2, CD80, NIT2, TNIP1, NTPCR, OR51B4, MCOLN2, NLRP2, BRAF, ARHGAP17,
FLVCR2, ETV6, HTR1F, AMPD3, SELENOM, CAPN2, NTN1, ABCD2, XIRP2, SIDT1, GGA1, TRIM55, DTX3, PLEK, LAG3, ZZEF1, FOXO3B, CORO1B, ARHGEF11, VWA8, LIMA1, DDX17, ATF5, IL7, FDXR,
LRCH1, HTR2C, PLGRKT, ACP2, ARHGAP31, DPYD, PARP12, ITPK1, ITGAM, AHRR, ZNF44, KANSL1L, ARHGEF3, CLIP2, XRCC5, SEMA6C, SHC1, TRIM13, COMMD2, TBC1D4, PDE4D, KALRN, JADE3, IRF9, ADPRH,
EHBP1, SPATA18, MCCC1, BAZ2B, ZG16B, FKBP10, RNASEK, TMT1A, SESN1, LAMP5, SENP6, SNX29, CNPY2, C14orf132, NPRL3, SMCR8, NSG1, BMPR2, ABCF2-H2BK1, EPM2AIP1, PSD4, HSPA1A, FAM9B, SPINT2, BTBD19,
PRKCZ, SYS1, HERC5, TET3, SCAF8, F13A1, IKBKB, ZNF197, LAMC2, CPXM1, FAM133A, KRTAP29-1, HDGFL1, PAGE5, SOCS3, ZNF780B, PCDH18, HIF1A, USB1, CNTNAP4, TP63, ARMH3, REPS1, RFX3, JCHAIN,
ATL3, EMILIN2, TSPO, SH3TC1, ZXDB, THNSL2, DNAAF9, ZFAT, ALPK1, ZDHHC14, CES5A, ARPC2, RANBP2, SF3B3, GSTM2, TNFRSF14, DZIP3, TAX1BP3, SMUG1, CHRM3, DTX4, CTTNBP2NL, ATXN7L3B, NECAB1, HLA-DOA,
WDR19, SMARCA1, VCX3A, SREK1IP1, CTIF, CCL4, AJAP1, KATNIP, PPP1R9B, ZDHHC21, IL1R2

Down-regulated or lower (1111):
AARS1, ABCA1, ABCA2, ABHD14B, ABL1, ABLIM1, ACACA, ACLY, ACSL3, ACSS2, ACY3, ADAM10, ADAM9, ADCY8, AFF3, AGPAT5, AGTPBP1, AHCY, AK1, AK2, AKAP17A, AKT3, ALDOC, ALG5, ALOX5AP,
ALPK2, AMMECR1, AMOT, AMZ1, ANKRD13A, ANLN, ANP32B, AP1S3, APAF1, APBB1, APH1A, ARAP2, ARG2, ARHGAP11A, ARHGAP19, ARHGAP33, ARHGAP9, ARHGEF39, ARHGEF7, ARL4C, ARPC5L, ARSK, ASAH1, ASB13, ASCL1,
ASF1B, ASNS, ASS1, ASXL1, ATAD2, ATAD5, ATP2A2, AUH, AUNIP, AUP1, AURKA, AURKB, AUTS2, AVL9, B3GNT7, B4GALT1, B4GALT2, BAIAP2, BANK1, BASP1, BAZ1B, BCAS1, BET1, BHLHA15, BICD2,
BICDL1, BIRC5, BLM, BLMH, BORA, BPNT2, BRAT1, BRCA1, BRD3, BRI3BP, BRIP1, BUB1, BUB1B, BUB3, C12orf75, C1GALT1, C1orf21, C21orf58, C5, C9orf40, CABIN1, CABP1, CALU, CAMK2D, CAMK4,
CAMSAP1, CAND1, CANX, CASP2, CASP3, CASP8, CASP8AP2, CAV1, CBFB, CCAR2, CCDC110, CCDC150, CCDC34, CCDC6, CCDC74A, CCL2, CCL5, CCM2, CCNA2, CCNB1, CCNB2, CCND3, CCNE1, CCNE2, CCNF,
CCR6, CCSAP, CCSER1, CD109, CD22, CD99, CDC20, CDC25A, CDC25B, CDC25C, CDC45, CDC6, CDC7, CDCA2, CDCA3, CDCA4, CDCA5, CDCA7, CDCA7L, CDCA8, CDK1, CDK13, CDK2, CDK5R1, CDK5RAP2,
CDK6, CDKN2C, CDKN2D, CDKN3, CDON, CDT1, CELSR1, CENPA, CENPE, CENPF, CENPI, CENPK, CENPL, CENPN, CENPO, CENPP, CENPU, CEP152, CEP55, CEP57, CEP85, CHAF1A, CHAF1B, CHAMP1, CHD1L,
CHEK1, CHEK2, CHI3L2, CHMP7, CHPT1, CHRNA6, CHST10, CHSY1, CHTF18, CISD2, CKAP2, CKAP2L, CKAP5, CKS1B, CLCN4, CLDND1, CLEC1B, CLIC4, CLINT1, CLN6, CLN8, CLSPN, CNOT6L, CNTRL, COA1,
COASY, COG4, COL4A3, COL9A3, COLGALT1, COPS6, COTL1, CPSF1, CR1, CR2, CREB5, CREG1, CTNNAL1, CTSV, CXCR4, CXXC1, CYP1B1, CYP51A1, CYRIB, DAGLB, DBF4, DBNDD1, DCK, DCP2, DDX11,
DDX39A, DDX3Y, DDX55, DDX56, DDX60L, DEK, DENND5A, DEPDC1, DEPDC1B, DERL3, DGKD, DHCR24, DHCR7, DHDDS, DHFR, DHRS13, DHX15, DHX32, DIAPH1, DIAPH3, DIPK2A, DLGAP5, DNA2, DNAJA3, DNAJC3,
DNAJC9, DNASE1L3, DNMT1, DOCK5, DOCK6, DOLPP1, DONSON, DOT1L, DPP4, DPY19L1, DSCC1, DSG1, DSG2, DTL, DTX1, DUT, DVL1, E2F1, E2F2, E2F8, EEIG1, EFNA5, EHMT1, EI24, EIF1AY,
EIF2AK1, EIF2S2, EIF4A3, EIF4H, ELAPOR2, EMC1, EME1, ENC1, ENTR1, EPAS1, EPB41, EPRS1, ERAL1, ERC1, ERI1, ERICH3, ERLIN1, ERN1, ERP44, ESCO2, ETV4, ETV5, EVI2A, EVL, EXO1,
EXOSC2, EXOSC8, EYA1, EZH2, FADS2, FAF1, FAM107B, FAM167A, FAM24B, FANCA, FANCC, FANCD2, FANCG, FANCI, FANCM, FARP1, FASN, FBP1, FBXO34, FBXO5, FCF1, FCMR, FDFT1, FDPS, FEN1,
FGD2, FIGNL1, FKBP11, FLII, FLT1, FMNL2, FN3KRP, FOSL2, FOXM1, FOXO1, FRMD4B, FUT8, FYN, FZR1, GAA, GALE, GALNT1, GALNT12, GALNT14, GANAB, GAPVD1, GARS1, GAS2, GAS2L3, GAS7,
GCN1, GDA, GET1, GGCT, GGH, GIMAP5, GIMAP6, GINS1, GINS2, GINS3, GJA3, GJD3, GLCCI1, GLE1, GMNN, GNAI3, GNAO1, GNE, GNL3, GOLM1, GOLT1A, GOLT1B, GPAA1, GPC5, GPCPD1,
GPD1L, GPR107, GPR157, GPR160, GPR18, GPSM2, GPT2, GRAMD1C, GRAMD2B, GRAP2, GRK2, GSDME, GSR, GTF2H3, GTF3C5, GTSE1, GUSB, GZMK, H2AX, H2AZ1, H2AZ2, H2BC18, HABP4, HACD3, HAUS2,
HAVCR2, HCK, HDAC1, HDAC7, HDAC9, HDHD5, HDIP1, HECW2, HELLS, HELZ2, HENMT1, HJURP, HMGA1, HMGB1, HMGB2, HMGCR, HMGCS1, HMGN1, HMGN2, HMGN3, HMGXB4, HMMR, HOMER1, HP1BP3, HPGD,
HPS3, HSD17B12, HSD17B7, HSD17B8, HSP90B1, HSPA13, HSPA4L, HSPA5, HSPG2, HTR3A, HTR6, HTRA1, IARS1, ICA1, ICAM2, ICMT, ID3, IDH2, IDI1, IER3IP1, IFI30, IFI44L, IGF1, IGF1R, IGF2BP3,
IKZF1, IL10, IL13RA1, IL16, IL18R1, IL2RB, ILF3, IMPA2, IMPDH2, INAVA, INCENP, INPP5A, INTS1, INTS10, INTS13, IPO5, IPO7, IQGAP2, IQGAP3, IRAK1, IRF2BP2, IRF7, IRF8, ITGA4, ITGB2,
ITGB3, ITPRIPL1, JAG1, JAK1, JMJD6, JPT2, JSRP1, KBTBD2, KCNAB2, KCTD12, KCTD5, KCTD9, KDM5D, KIAA1958, KIF11, KIF13A, KIF14, KIF15, KIF18B, KIF22, KIF23, KIF2C, KIF4A, KIFC1, KLF3,
KLHL13, KLHL21, KLHL8, KMT5A, KNTC1, KPNB1, KYAT1, LARS1, LBR, LCK, LCP2, LDLR, LDLRAD3, LGALS3, LGMN, LHX2, LILRB1, LIN54, LMAN1, LMBRD2, LMNB1, LMNB2, LNPK, LOC102724023, LOC102724560,
LONP1, LONRF1, LPP, LRIG1, LRIG3, LRP12, LRPPRC, LRRC25, LRRC59, LRRC63, LRRC8A, LRRCC1, LSM4, LUC7L2, LY9, LYSMD3, LYST, MACIR, MACROD1, MACROH2A1, MAD2L1, MAFF, MALT1, MANF, MAP3K13,
MAP3K20, MAP3K21, MAP4K4, MARCHF3, MASTL, MBD1, MCM10, MCM3, MCM4, MCM5, MCM6, MCM7, MCM8, MCMBP, MCTP1, MCUR1, MED13L, MEF2A, MELK, METAP1, MEX3C, MGAT4A, MGAT5, MIB1, MICB,
MIMS1, MIOS, MIS18A, MKI67, MLST8, MMAB, MMP1, MMS19, MND1, MNX1, MORF4L2, MOXD1, MPC1, MPHOSPH9, MPV17, MRPS27, MSH2, MSH5, MSMO1, MTHFD1, MTHFD1L, MTHFD2, MTHFR, MTPN, MTUS1,
MUSK, MVD, MXI1, MYB, MYBL2, MYC, MYLIP, MYO19, MYO1D, MYO1F, MZB1, MZT1, N4BP2, N4BP3, NAA15, NANS, NASP, NCAPD2, NCAPD3, NCAPG, NCAPG2, NCAPH, NCS1, NDC1, NDC80,
NDUFAB1, NEK2, NETO1, NFATC1, NFATC2, NFIL3, NHSL1, NIPAL1, NIPSNAP2, NME8, NOLC1, NPIPA8, NQO2, NRARP, NRAS, NRCAM, NRIP1, NRM, NRN1, NSD2, NSMCE3, NT5C3A, NT5DC2, NTAN1, NUCB2,
NUDCD3, NUDT8, NUF2, NUP155, NUP188, NUP58, NUP85, NUSAP1, OCLN, OPN3, ORC6, OTP, OTULINL, PACSIN2, PAICS, PALD1, PALM2AKAP2, PANK3, PAPOLA, PAQR4, PARM1, PARP2, PARPBP, PBK, PCBP3,
PCDHA6, PCLAF, PCM1, PCNA, PCNT, PCYT2, PDAP1, PDE1C, PDE3B, PDIA3, PDIA4, PDIA6, PDLIM1, PDXK, PDXP, PEG10, PELI1, PGK1, PHF19, PHF20, PHLPP1, PHTF2, PIEZO1, PIF1, PIGA,
PIK3AP1, PKMYT1, PKP4, PLAG1, PLCG2, PLEKHA4, PLEKHA7, PLEKHH3, PLK1, PLK4, PLP2, PM20D2, POC1A, POFUT1, POGLUT2, POGLUT3, POLA2, POLD1, POLD2, POLD3, POLE, POLE3, POLGARF, POLH, POLR1F,
POLR3D, POU4F1, PPIA, PPIF, PPM1L, PPP1CC, PPP1R3B, PPP1R3G, PPP2R3B, PPP3CC, PPY, PRAG1, PRC1, PRDM13, PREB, PRIM1, PRKCE, PRKCH, PRKD3, PRKDC, PRNP, PROC, PRPF38B, PRPF4, PRR11,
PRRC1, PRXL2C, PSAT1, PSMA2, PSMA4, PSMB2, PSPH, PTAFR, PTCH1, PTGR2, PTK2, PTPN13, PTPN7, PTTG1, PVRIG, QPCTL, RAB11FIP1, RAB14, RAB27A, RAB31, RAB33B, RAB3B, RABGGTB, RABL6, RAD18,
RAD21, RAD51, RAD51AP1, RAD54B, RAD54L, RALGPS2, RAMP1, RAP2A, RASA3, RASSF1, RBBP4, RBBP7, RBBP8, RBM15, RBPMS2, RCC1, RCC2, RCCD1, RDH11, RECQL4, REEP2, REEP4, RELL1, REPS1, RERE,
RFC2, RFC3, RFC4, RFC5, RFWD3, RGCC, RGS1, RGS19, RHOBTB2, RIOK3, RIPK2, RMI1, RMI2, RNASE1, RNASE6, RNASEH2B, RNF125, RNF138, RNF168, RNF26, RPA3, RPN2, RPSA2, RRAD, RRAGD,
RRM1, RRM2, RRP1B, RTN3, RTN4, RUBCNL, RUMY1, RUMY3, S100PBP, SACK1D, SAE1, SAMSN1, SAPCD2, SARAF, SC5D, SCAI, SCD, SCMH1, SCPEP1, SDCBP, SEC16A, SEC23B, SEC24D, SEC61G, SEL1L3,
SELENOI, SELL, SEMA4D, SEPHS1, SEPTIN3, SEPTIN7, SETD3, SF3B1, SFTPA2, SFXN1, SGCE, SGO2, SH3D19, SH3GLB2, SH3RF3, SHCBP1, SIAH1, SKA1, SLAIN1, SLAMF6, SLBP, SLC12A8, SLC16A6, SLC16A7, SLC17A9,
SLC1A4, SLC1A5, SLC20A1, SLC25A10, SLC25A15, SLC25A17, SLC25A25, SLC25A30, SLC25A37, SLC25A4, SLC25A40, SLC25A42, SLC25A5, SLC26A6, SLC27A3, SLC2A4RG, SLC31A1, SLC35D4, SLC37A2, SLC37A4, SLC39A10, SLC39A14, SLC39A7, SLC39A8, SLC3A2,
SLC43A1, SLC71A2, SLC7A1, SLC7A5, SLC9D1, SLCO4A1, SLCO4C1, SLF2, SMARCA4, SMARCC1, SMC1A, SMC3, SMC4, SMCHD1, SMCO4, SMPD4, SMYD2, SNRNP70, SNRPA, SNRPA1, SNX30, SNX5, SNX8, SNX9, SPAG5,
SPARC, SPC24, SPC25, SPCS2, SPON2, SPTSSB, SQLE, SREBF1, SREBF2, SSR1, SSRP1, SSTR3, ST3GAL1, STARD13, STARD3NL, STIL, STIM1, STK17A, STK17B, STK39, STK40, STMN1, STOM, STRBP, STRN4,
STX17, STXBP1, SUN1, SUPT16H, SURF4, SUSD3, SUV39H1, SYPL1, TACC3, TAF9, TAGAP, TANC1, TARS1, TBC1D12, TBC1D14, TBL1XR1, TBL2, TBX21, TBXT, TCERG1, TCF19, TCF7L1, TEC, TEDC2, TESMIN,
TEX30, TFDP1, TFPI2, TFRC, TGDS, TGFBR1, TGFBR3, THEMIS2, THOC3, TICRR, TIMELESS, TK1, TKT, TLR10, TM9SF3, TMC8, TMED2, TMEM106C, TMEM109, TMEM135, TMEM154, TMEM156, TMEM200A, TMEM245, TMEM65,
TMEM97, TMPO, TMPRSS3, TMTC4, TMX1, TMX3, TNFRSF10D, TNFRSF11A, TNFRSF1B, TNKS, TNRC18, TOMM20, TOP2A, TOX, TOX2, TPBG, TPD52, TPGS2, TPP2, TPX2, TRA2A, TRAIP, TRAM2, TREM1, TREML2,
TRERF1, TRIB2, TRIB3, TRIP13, TRPC1, TRUB1, TTC13, TTC39C, TTK, TTR, TTYH3, TUBA1B, TUBA4A, TUBB4B, TUBG1, TUBGCP3, TWSG1, TXNIP, TXNRD1, TYMS, TYRO3, TYROBP, UAP1, UBA2, UBAC2,
UBE2C, UBTD2, UCHL5, UGCG, UGGT2, UHRF1, UIMC1, UNC13B, UNC13C, UNC93B1, UNG, USP1, USP28, USP37, USP48, USP9Y, UST, UXT, VANGL1, VCL, VDAC1, VGLL4, VLDLR, VPS35, VRK1,
VSIG2, VWA1, WDFY1, WDHD1, WDR5, WDR54, WDR62, WDR76, WDR90, WEE1, WHRN, WIPF1, WWC1, WWC3, XPO7, XYLT1, YARS1, YBX1, YME1L1, YPEL2, YWHAG, YWHAH, ZCCHC14, ZDHHC20, ZFY,
ZGRF1, ZHX2, ZMIZ1, ZNF273, ZNF367, ZNF395, ZNF595, ZNF831, ZNRF2, ZSWIM6, ZWINT
